Gene list: Tracking Dcas9-Methyltransferase Footprints GSE87757 1
Species: Homo sapiens
Database: Enrichr library RNAseq Automatic GEO Signatures Human
Study: GSE87757
Set type: genes differentially expressed between conditions of a GEO RNA-seq study

Up-regulated or higher (250):
YTHDF2, UBE2H, YPEL3, CAMSAP2, LMNA, OTUD1, ZNF79, IER2, ATAD2, XBP1, PIDD1, PER1, RASSF1, RIPK2, TAB2, ELF4, ZFAND2A, TIMM23B, KLF6, IP6K2, AC093838.4, DDIT4, BRPF1, KLHL15, YOD1,
BTN2A1, AEN, FLCN, CSGALNACT2, ALAS1, MAP7D1, FAM219A, ATXN1L, MDM2, PPM1D, STAM, CARS1, GABARAPL1, MTRNR2L8, TNFRSF10B, CNOT4, CSNK1E, YPEL5, ZMAT3, PDP1, CSRNP1, KIAA0408, LRRC8E, POFUT2, EEF1A2,
DUSP1, DDB2, TNFRSF10D, ZNF317, ARRDC4, GADD45A, TOX4, ZNF256, DDIT3, RSRC2, ZNF84, MCL1, SLC3A2, ARID4B, C3orf38, LARP6, TLK2, LIF, GTF3C4, POMZP3, KDM5B, ZNF585A, ABHD4, CLK1, IFRD1,
OTUD7B, CLK3, PLK3, CCT6A3P, NR4A1, KDM7A, RIPK4, ZNF200, MTF2, FBXW7, MTRF1L, CDKN1A, NDRG1, SERTAD1, MTRNR2L1, ZUP1, BAG3, BRD2, STC2, PHLDA3, KDM6A, ZNF764, ZNF473, RETSAT, UPP1,
PEA15, HBS1L, MOAP1, PIP5K1A, KDM6B, WAC, NECTIN4, CENPL, ZKSCAN8, INHBE, GEM, MEF2D, ZNF768, TXNIP, SCYL2, EIF4A2, ARHGEF2, TNFRSF12A, ADNP2, IDS, MAFG, CPEB4, RP9, NFKB2, GADD45B,
RP11-437B10.1, CEBPG, PPP1R18, ZBTB7B, EGR1, EIF5, PPP2R5B, ARMCX3, CIDECP1, NEU1, WDR26, GOT1, RNF11, CNTROB, ARID3B, PRPF38B, RIOK3, ZNF776, PRR14, OVGP1, ZNF627, TUBB3, AKAP17A, PMAIP1, KIF5C,
SLC39A7, PCBP4, DUSP8, AKAP8L, EXO1, KLF10, CREB5, NFKBIL1, INKA2, RHOB, JUN, POLH, BTN2A2, BRSK1, CDKN2AIP, MTRNR2L6, AMOTL2, CCNL1, TRIB3, STX3, AKIRIN2, CTH, TUFT1, TRIM11, CELSR3,
SLC12A4, DNAJB5, BHLHE40, ZSWIM8, E2F2, ZBTB21, POLR3C, TOGARAM1, PLK2, ACAD11, FBRS, IQGAP3, BTG2, BTG3, SAT1, EPHA2, CCNB1IP1, ITGA5, CHD2, DAXX, DNMT3A, ZNF274, ERF, DUSP16, SNHG32,
INSIG1, HSF2, PRKAB2, SETD5, ZNF14, ZNF654, RHOC, KDM3A, ZNF134, SDE2, ODR4, DNAJB2, YY1AP1, PELI1, SMG1P5, ZNF211, OPTN, ATF3, CREBRF, MRPS31P5, TFE3, DENND5A, CDC25A, PPP1R15A, NUMBL,
KRT8, TSPYL4, SESN2, SLU7, ZFAND3, FOSL2, ACTN2, PIBF1, FAS, ACADVL, THUMPD2, FAM53C, PSMC3IP, DHRS2, TMF1, PDRG1, WHAMM, MTRNR2L12, TSPYL2, FOS, PRPF39, SLC25A25, PI4KAP1, CDR2L, INTS6

Down-regulated or lower (250):
CLNS1A, NDC1, ANAPC5, SRSF9, PKM, TRAP1, MT-ND4, BRCC3, C1QBP, H3-3A, MTHFD1, EIF4A3, PPA2, HSPA8, NOP14, PPT1, CCT6A, PRDX3, GCSH, POLR3H, CENPF, TPGS2, RNF187, HNRNPD, PDIA4,
TALDO1, THRAP3, PGAM1, RCC1, WDR6, UHRF1, CMTM6, EPRS1, MT-ND3, NDUFS2, RANBP1, G3BP1, COMMD9, IPO5, PHGDH, EPHA7, AMMECR1, POGLUT3, MT-ND4L, ADI1, GPX1, CLN6, MTATP6P1, TTLL12, SLC25A13,
UQCRH, TUBB, ACTG1, MT-CO3, PRDX1, SOD1, SUMF2, JPT2, NDUFB10, SKP2, C5orf15, SLC16A1, PRDX4, ATPAF1, PDIA6, SMC1A, LMNB1, RUVBL1, CKB, HTT, PLS3, ATP6V0E2, GTF2H2C_2, GANAB, AKR1B1,
ACAT1, LSM4, TYMS, PAGR1, CTSD, PEPD, DUXAP9, ID3, UCHL1, RPS4X, NONO, EIF4EBP2, NUCKS1, LBR, TPI1, NIN, TXNRD1, SMOC1, SLC29A1, WDR77, AMOT, TFDP1, ZNF33B, PSAT1, HNRNPA2B1,
MRPS16, CALM1, MAT2A, LDHB, DSG2, HMGN2, AC240274.1, TUBA1B, ADISSP, ERGIC1, AIMP2, NME4, MT-CYB, GSTP1, MCCC2, HSPD1, FUS, NDUFB2, COX5A, GPX4, SEPTIN2, TMSB10, ATP5F1B, MT-ATP8, ACLY,
SRPRB, HSPE1, ANXA6, EIF3C, SLC25A6, ECI2, CPNE3, NUTF2, POLR2L, SNRPD1, MT-ND5, CCT3, APRT, TSPAN3, HMGB1, DPYSL5, TXNDC5, NAP1L1, SKIC8, GPI, RBM12, IPO4, HTATSF1, ALDH7A1, VDAC3,
TSPAN6, PTGES3, PTMA, HMGA2, LIPA, EIF4A1, MTARC1, EEF1A1, USP5, NHP2, STMN3, PBRM1, DDT, PPIA, APLP2, ACTB, COMMD4, MRPL20, GAPDH, HNRNPM, PEBP1, NT5DC2, FOXRED2, GSTK1, UBB,
MDH2, MT-ATP6, TIMELESS, SFXN2, FAM217B, KDELR2, CHMP3, DYNLL1, PRKDC, RBM3, HMGN3, ADH5, FKBP1A, SLC27A4, DHFR, C1GALT1C1, NCOA5, NUP210, SLIT2, POLR2G, LSS, GRN, ALG6, YWHAQ, IVD,
H2AZ2, RAB10, HNRNPA1, NASP, MTCH2, STARD7, PGD, PRPF8, PAICS, MT-CO1, HDAC1, NME2, RRM2, ECHS1, DLD, LPCAT1, MCM2, ENSA, MT-ND6, DBNL, PRDX2, PPP1CA, TUFM, RBBP7, IRS4,
LIG1, CERK, SYNGR2, NBN, LAP3, CSTB, HNRNPA3, SAMHD1, RADX, EIF5A, NT5DC1, H2AZ1, EMC10, AIFM1, DDX17, CPVL, IARS2, CS, MID1, PARP1, HNRNPU, SNRPD3, MARCKSL1, DHCR24, FKBP3
